Gene list: BRD-K57080016_selumetinib_MCF10A_3_h_0.04_um
Species: Homo sapiens
Database: Harmonizome dataset LINCS L1000 CMAP Signatures of Differentially Expressed Genes for Small Molecules
Set type: small molecule perturbation
Association: gene-small molecule associations by differential expression of gene following small molecule perturbation
Measurement: gene expression by L1000 assay

Increased expression (66):
THBS1, KRT7, GPX4, PTGDS, C1S, APOBEC3B, SLPI, CRYAB, RPL27A, KRT5, ID2, PRSS23, DCN, RPL37A, BMP4, RELN, PLTP, RTN1, CP, RGS2, MAN1A1, TNFSF10, CXCL12, DMD, PIR,
CLGN, FBN1, DHCR24, FGFR2, HMGN3, FGFR3, LUM, SCGB2A1, RCAN2, S100A4, MAFB, EPHX1, 1060P11.3, ALDH1A1, GPX3, CLU, TMT1A, TSC22D3, SFN, MEIS2, EFEMP1, PRDX6, TCF4, GPNMB, GREM1,
METRN, COL1A2, DNAJB2, TAGLN2, TGFBI, ZMYND8, SMARCA2, RGS1, RPL38, BST2, TSPAN7, CFH, UCHL1, TMEM47, PSAP, NIBAN1

Decreased expression (66):
- NT5E (5'-nucleotidase ecto)
- SOX9 (SRY-box transcription factor 9)
- RNASE2 (ribonuclease A family member 2)
- HMGA2 (high mobility group AT-hook 2)
- IER3 (immediate early response 3)
- PHLDA2 (pleckstrin homology like domain family A member 2)
- SPRED2 (sprouty related EVH1 domain containing 2)
- CCN2 (cellular communication network factor 2)
- TFF1 (trefoil factor 1)
- DUSP6 (dual specificity phosphatase 6)
- SPRY4 (sprouty RTK signaling antagonist 4)
- DUSP5 (dual specificity phosphatase 5)
- CCND1 (cyclin D1)
- TBX2 (T-box transcription factor 2)
- ADORA2B (adenosine A2b receptor)
- AKAP12 (A-kinase anchoring protein 12)
- TGFA (transforming growth factor alpha)
- ETV5 (ETS variant transcription factor 5)
- F2RL1 (F2R like trypsin receptor 1)
- CEACAM1 (CEA cell adhesion molecule 1)
- DUSP4 (dual specificity phosphatase 4)
- BHLHE40 (basic helix-loop-helix family member e40)
- CD55 (CD55 molecule (Cromer blood group))
- HPGD (15-hydroxyprostaglandin dehydrogenase)
- MAFF (MAF bZIP transcription factor F)
- NET1 (neuroepithelial cell transforming 1)
- HBB (hemoglobin subunit beta)
- TRIB2 (tribbles pseudokinase 2)
- CEACAM6 (CEA cell adhesion molecule 6)
- PDGFA (platelet derived growth factor subunit A)
- VEGFA (vascular endothelial growth factor A)
- HBEGF (heparin binding EGF like growth factor)
- FOSL1 (FOS like 1, AP-1 transcription factor subunit)
- ANXA3 (annexin A3)
- LPXN (leupaxin)
- EGR2 (early growth response 2)
- ZFP36L2 (ZFP36 like 2 zinc finger CCCH-type)
- MYC (MYC proto-oncogene, bHLH transcription factor)
- PHLDA1 (pleckstrin homology like domain family A member 1)
- SORL1 (sortilin related receptor 1)
- RRS1 (regulator of ribosome synthesis 1)
- ITGA6 (integrin subunit alpha 6)
- PTPN12 (protein tyrosine phosphatase non-receptor type 12)
- S100P (S100 calcium binding protein P)
- PPBP (pro-platelet basic protein)
- CRYBG1 (crystallin beta-gamma domain containing 1)
- LIF (LIF interleukin 6 family cytokine)
- IER2 (immediate early response 2)
- CXCL8 (C-X-C motif chemokine ligand 8)
- LDLR (low density lipoprotein receptor)
- GOLM1 (golgi membrane protein 1)
- STX1A (syntaxin 1A)
- GNLY (granulysin)
- AREG (amphiregulin)
- ENOPH1 (enolase-phosphatase 1)
- SPP1 (secreted phosphoprotein 1)
- CD24 (CD24 molecule)
- NPEPL1 (aminopeptidase like 1)
- EGR3 (early growth response 3)
- MME (membrane metalloendopeptidase)
- SPRY2 (sprouty RTK signaling antagonist 2)
- CREB1 (cAMP responsive element binding protein 1)
- SYNJ2 (synaptojanin 2)
- CA12 (carbonic anhydrase 12)
- SEL1L3 (SEL1L family member 3)
- ARHGEF2 (Rho/Rac guanine nucleotide exchange factor 2)
